Organism: Homo sapiens
Source: Harmonizome dataset CM4AI KOLF21J CRISPRi Gene Perturbation Atlas
Set type: gene perturbation
Association: gene-gene perturbation associations by differential expression of gene A following perturbation of gene B
Measurement: gene expression by RNA-seq

Increased expression (223):
MS4A4E ADTRP UCP3 CD300A ASB10 C19orf67 SLC39A5 GFI1 ABCG5 ZBTB42 MRPL53 IL5RA ALOX15 SERPINA10 SLC46A2 KLRK1 SPAM1 CD163 SOX18 AZGP1 MEIKIN TMEM82 PSD2 DBP CACNG3
NLRP6 TMEM88 SHISA3 HEPN1 TGM6 MEIG1 HIGD1C TMEM184A LRRC63 B3GNT8 OR6J1 PMCH PANO1 PRSS22 SMCO3 DHRS9 MYBPC3 CIMAP2 TMPRSS5 PROC SPATA31G1 XKR3 SELL ARL14EPL MOV10L1
ASIC4 DNAAF1 RHCG TRPC7 CIROZ DRC5 DNAAF19 MUCL3 ODAPH GARIN1A STING1 ARX VCX3A PLB1 OR2A1 FLG GJA4 SIX1 TMPRSS11F ENPP3 ZACN PDE6C IZUMO4 PCDHA4 PCDHB11
CDSN SLC12A3 CFAP45 SLAMF6 HSPB6 NHLRC1 FAM43B TUBA3E DNAJC5G LYG2 KCNK4 URAD CTF1 EVPLL OR2F1 PCDHA13 SPATA9 LRRC15 BEAN1 VSTM1 IL9R TF GLRB FAM209B HUS1B
SV2B DPRX CST7 TIGD3 CAMK2B RGS11 OLFML1 SLC52A1 MRLN CH25H ARHGAP20 F2RL3 ABCG8 SIGLEC11 CDH17 PRSS55 HLA-G ADGRF4 ACTR3C PPEF2 VTCN1 CHRM1 EXD1 ARHGAP40 SNRNP40
GLT6D1 DRC1 CD8B NLRP14 ABCA13 POU4F1 CARD6 CALML5 OTOP3 PGR CD28 TCAP CDH22 TBC1D28 WDFY4 HMGB4 STMND1 SLC25A34 ZMYND12 LRRC31 NCOR2 IRF7 FKBPL GRAMD1C DGKK
TMEM233 MON1B FAM86B1 ACSM3 TESK1 MGAT4B SPPL2B TPM4 RPLP1 MEGF10-DT FAM221A SLC16A5 DHFR IFT25 RPN1 LHX8 UBR2 EGFL8 C2orf80 REM2 TNFRSF1B PRSS27 ATG9B DDX47 PTGR3
WDR59 AGBL5 ARGLU1 SCRG1 CRYAB PLGRKT TMEM69 PLCZ1 SHMT1 RNASE1 NKAIN3 NDUFB8 PHKA1 PPM1A ICA1 GNE SDR42E2 MOXD1 PDZD11 AKIRIN2 MLEC ME2 NPHS1 TTYH1 TRPC3
CDKL1 DGCR6L DIP2B NFATC2IP ALMS1 SCGB2B2 DTD2 ERVMER34-1 HAPLN4 KLHL27 SOCS4 PGAP4 EXOC8 BORCS5 OSGEPL1 H1-4 SCPEP1 SNIP1 CHCHD2 H2AC16 POMT1 METAP1D ERMP1

Decreased expression (132):
- CYP2R1 (cytochrome P450 family 2 subfamily R member 1)
- PLA2G4B (phospholipase A2 group IVB)
- CUBN (cubilin)
- RPP40 (ribonuclease P/MRP subunit p40)
- CHL1 (cell adhesion molecule L1 like)
- OGDHL (oxoglutarate dehydrogenase L)
- VSTM4 (V-set and transmembrane domain containing 4)
- CIDEB (cell death inducing DFFA like effector b)
- SNAP91 (synaptosome associated protein 91)
- CNTN5 (contactin 5)
- RBPJL (recombination signal binding protein for immunoglobulin kappa J region like)
- SCRT2 (scratch family transcriptional repressor 2)
- ACAN (aggrecan)
- PLK5 (polo like kinase 5 (inactive))
- SPDEF (SAM pointed domain containing ETS transcription factor)
- HJV (hemojuvelin BMP co-receptor)
- PSTPIP1 (proline-serine-threonine phosphatase interacting protein 1)
- CASR (calcium sensing receptor)
- TERB1 (telomere repeat binding bouquet formation protein 1)
- TRAM1L1 (translocation associated membrane protein 1 like 1)
- SLC51B (SLC51 subunit beta)
- LCN10 (lipocalin 10)
- FSCN3 (fascin actin-bundling protein 3)
- ESR1 (estrogen receptor 1)
- MEOX2 (mesenchyme homeobox 2)
- LOC390937
- TMEM278 (transmembrane protein 278)
- PLVAP (plasmalemma vesicle associated protein)
- GPR75 (G protein-coupled receptor 75)
- RP1L1 (RP1 like 1)
- ARHGAP15 (Rho GTPase activating protein 15)
- MUC1 (mucin 1, cell surface associated)
- ECEL1 (endothelin converting enzyme like 1)
- DRICH1 (aspartate rich 1)
- ACP7 (acid phosphatase 7, tartrate resistant (putative))
- GET4 (guided entry of tail-anchored proteins factor 4)
- ART4 (ADP-ribosyltransferase 4 (inactive) (Dombrock blood group))
- ARG1 (arginase 1)
- ENTPD8 (ectonucleoside triphosphate diphosphohydrolase 8)
- ZNF835 (zinc finger protein 835)
- TSPAN16 (tetraspanin 16)
- LY6G6D (lymphocyte antigen 6 family member G6D)
- KLK4 (kallikrein related peptidase 4)
- CCDC78 (coiled-coil domain containing 78)
- VEPH1 (ventricular zone expressed PH domain containing 1)
- MTMR4 (myotubularin related protein 4)
- CTU1 (cytosolic thiouridylase subunit 1)
- ZKSCAN4 (zinc finger with KRAB and SCAN domains 4)
- C19orf44 (chromosome 19 open reading frame 44)
- POPDC1 (popeye domain cAMP effector 1)
- TRIB3 (tribbles pseudokinase 3)
- COL4A3 (collagen type IV alpha 3 chain)
- METTL21A (methyltransferase 21A, HSPA lysine)
- ZNF517 (zinc finger protein 517)
- ENTPD5 (ectonucleoside triphosphate diphosphohydrolase 5)
- STK33 (serine/threonine kinase 33)
- IGSF11 (immunoglobulin superfamily member 11)
- UBAP1L (ubiquitin associated protein 1 like)
- CHMP4A (charged multivesicular body protein 4A)
- EID3 (EP300 interacting inhibitor of differentiation 3)
- SNTG2 (syntrophin gamma 2)
- DENND1C (DENN domain containing 1C)
- REEP6 (receptor accessory protein 6)
- MVB12A (multivesicular body subunit 12A)
- POLR3GL (RNA polymerase III subunit GL)
- NMB (neuromedin B)
- PPIL1 (peptidylprolyl isomerase like 1)
- NR5A2 (nuclear receptor subfamily 5 group A member 2)
- SYT13 (synaptotagmin 13)
- PPIL6 (peptidylprolyl isomerase like 6)
- FANCE (FA complementation group E)
- PLPP1 (phospholipid phosphatase 1)
- NPY (neuropeptide Y)
- CDR2 (cerebellar degeneration related protein 2)
- MED28 (mediator complex subunit 28)
- NAGA (alpha-N-acetylgalactosaminidase)
- ECT2L (epithelial cell transforming 2 like)
- PIWIL4 (piwi like RNA-mediated gene silencing 4)
- ANGPT4 (angiopoietin 4)
- NCAM2 (neural cell adhesion molecule 2)
- PEX26 (peroxisomal biogenesis factor 26)
- ZNF570 (zinc finger protein 570)
- CDK2AP2 (cyclin dependent kinase 2 associated protein 2)
- SKIDA1 (SKI/DACH domain containing 1)
- APLF (aprataxin and PNKP like factor)
- HMGXB4 (HMG-box containing 4)
- BCL2L10 (BCL2 like 10)
- PTBP2 (polypyrimidine tract binding protein 2)
- HSDL1 (hydroxysteroid dehydrogenase like 1)
- APH1A (aph-1A gamma-secretase subunit)
- KREMEN1 (kringle containing transmembrane protein 1)
- NADSYN1 (NAD synthetase 1)
- UBALD1 (UBA like domain containing 1)
- POU2AF3 (POU class 2 homeobox associating factor 3)
- SHBG (sex hormone binding globulin)
- FAM178B (family with sequence similarity 178 member B)
- MED15 (mediator complex subunit 15)
- ANKRD13C (ankyrin repeat domain 13C)
- H4C2 (H4 clustered histone 2)
- LPXN (leupaxin)
- ADAMTS15 (ADAM metallopeptidase with thrombospondin type 1 motif 15)
- ABCC6 (ATP binding cassette subfamily C member 6)
- STK11IP (serine/threonine kinase 11 interacting protein)
- KATNAL2 (katanin catalytic subunit A1 like 2)
- NDC1 (NDC1 transmembrane nucleoporin)
- SACK1H (scaffolding CK1 anchoring protein H)
- SLC52A2 (solute carrier family 52 member 2)
- PAQR6 (progestin and adipoQ receptor family member 6)
- APOBEC3B (apolipoprotein B mRNA editing enzyme catalytic subunit 3B)
- FAXC (failed axon connections homolog, metaxin like GST domain containing)
- ZSCAN12 (zinc finger and SCAN domain containing 12)
- RELCH (RAB11 binding and LisH domain, coiled-coil and HEAT repeat containing)
- GNA11 (G protein subunit alpha 11)
- PDZD2 (PDZ domain containing 2)
- SAMD13 (sterile alpha motif domain containing 13)
- THRB (thyroid hormone receptor beta)
- MED30 (mediator complex subunit 30)
- ENPP4 (ectonucleotide pyrophosphatase/phosphodiesterase 4)
- LZTR1 (leucine zipper like post translational regulator 1)
- UBQLN4 (ubiquilin 4)
- POLR3D (RNA polymerase III subunit D)
- CCNB1 (cyclin B1)
- ZDHHC20 (zDHHC palmitoyltransferase 20)
- CRACR2B (calcium release activated channel regulator 2B)
- PGAM5 (PGAM family member 5, mitochondrial serine/threonine protein phosphatase)
- DIS3L2 (DIS3 like 3'-5' exoribonuclease 2)
- NXPH1 (neurexophilin 1)
- SF3B1 (splicing factor 3b subunit 1)
- KNDC1 (kinase non-catalytic C-lobe domain containing 1)
- SYNE1 (spectrin repeat containing nuclear envelope protein 1)
- DCAF6 (DDB1 and CUL4 associated factor 6)
- PSMD8 (proteasome 26S subunit, non-ATPase 8)

Set: PDK3
pyruvate dehydrogenase kinase, isozyme 3. The pyruvate dehydrogenase (PDH) complex is a nuclear-encoded mitochondrial multienzyme complex that catalyzes the overall conversion of pyruvate to acetyl-CoA and CO(2). It provides the primary link between glycolysis and the tricarboxylic acid (TCA) cycle, and thus is one of the major enzymes responsible for the regulation of glucose metabolism. The enzymatic activity of PDH is regulated by a phosphorylation/dephosphorylation cycle, and phosphorylation results in inactivation of PDH. The protein encoded by this gene is one of the three pyruvate dehydrogenase kinases that inhibits the PDH complex by phosphorylation of the E1 alpha subunit. This gene is predominantly expressed in the heart and skeletal muscles. Alternatively spliced transcript variants encoding different isoforms have been found for this gene. [provided by RefSeq, Mar 2010] (NCBI Entrez Gene Database, 5165)
